# GSE152379_0_v_4_bach2_mouse

Organism: Mus musculus (genes given as human orthologs)
Source: Harmonizome dataset RummaGEO Gene Perturbation Signatures
Set type: gene perturbation
Association: gene-gene perturbation associations by differential expression of genes across RNA-seq samples from NCBI GEO
Measurement: gene expression by RNA-seq

rna wt cl13 gp33tetramer d7 stemlike strain c57bl/6 spleen sorting marker b220 ly6g cd8+cd44+gp33+tim3 ly108+ culture condition ex vivo infection 7 days lcmv cd8 gp33 tetramer vs rna bach2ko gp33tetramer cl13 d7 stemlike strain bach2 ko spleen sorting marker b220 ly6g cd8+cd44+gp33+tim3 ly108+ culture condition ex vivo infection 7 days lcmv cd8 gp33 tetramer (RummaGEO, )

Increased expression (296):
TMPO, FABP5, REEP5, SPAG5, A4GNT, STK32C, HMGB3, CCL1, NASP, IFNGR1, METRN, IGLON5, CENPF, CKAP2L, SLC22A8, NIBAN2, NUP133, DTYMK, C12orf75, ATP2B2, SASS6, DAO, BATF3, BSPRY, MYH10,
CDCA8, KIF22, CD81, ASF1B, HHAT, FCER1G, NCAPG2, CENPP, C2CD5, ANAPC5, IL10, SLC35D3, COL13A1, NAP1L1, ECT2, MAD2L1, TRAIP, NDRG4, CENPA, CDKN3, MRPS18C, TUBE1, HMGN2, LIG1, ENKD1,
PLAUR, GZMA, OBSCN, NUCKS1, NNMT, TACC3, TUBA1C, RNASEH2B, KIF18A, WNT10B, ARHGAP19, BACH2, PHGDH, SLC9B2, CTNND1, PANX3, PAXIP1, MKI67, KIF2C, RAD51C, NCAPD2, TOPBP1, TUBB3, CCNA2, PRSS16,
SCAMP5, CEP128, MPP2, C6orf89, S100A6, SFXN4, LSM5, PRR11, HMGB2, IL21, RAMP1, ADGRG1, MIXL1, CDK6, CD5L, NDC80, PRR5, BARD1, ANP32E, PLA2G7, PRMT2IP, CMKLR1, SPINK5, CATSPER3, RPA2,
APOE, CCDC14, PARPBP, POC1A, PRDM1, DSN1, CCDC34, CIT, LGALS1, ARHGAP33, PXDN, POLE, NCAPG, ANLN, SKA1, DEPDC1B, PAOX, SLC30A4, SPIRE2, RRM1, BIRC5, CHP2, NUF2, DTL, KIF14,
PRIM2, C1QA, PTMA, MYBL2, MEF2C, PPP1R3C, B4GALNT4, RYR1, NOS1, MASTL, TOMM6, NEK2, CDCA3, HACD1, HMMR, TOX2, DBF4, KIAA0513, GZMB, KIF11, MAP7D2, ENTPD2, MIS18BP1, SLC30A8, CBX3,
CCNB2, ADAMTSL2, VCAM1, KNSTRN, UBE2C, ASS1, SLC45A3, AURKA, H2AZ2, CKAP2, GEN1, E2F8, CCDC18, TMCC3, LGI2, PDGFA, ANKRD35, MND1, ST6GAL1, CSF1R, HOGA1, AURKB, LRP5, CENPH, CD74,
ADAM8, SMC2, DLGAP5, TSHR, PTGFRN, GLRX, PCDH9, GLIS1, CMTM7, VIM, LAMC1, H2AX, STMN1, DMWD, BUB1B, KIF23, IGDCC3, L1CAM, PIMREG, H1-10, TRNP1, H1-4, SRXN1, SGO1, RAB38,
ASPM, KNL1, CDC20, MRC1, SYT6, CRMP1, SPC24, VWDE, RBM3, MTNR1B, PCLAF, PMF1, KRT39, LGMN, CNTNAP1, CKS1B, LGALS3, KIF15, TPRG1, MCM10, CLGN, SGMS1, KLHDC2, SYTL2, PLBD1,
HMGB1, HAUS4, WDHD1, CEP89, CDT1, TICRR, CENPN, CENPW, SIRPA, LHFPL2, ANAPC15, HAVCR2, COL17A1, C1orf141, TSPOAP1, TIMELESS, ENDOU, RACGAP1, SAPCD2, DPY19L2, SPIC, CDC25C, SPAG6, SHCBP1, ANKDD1B,
NSL1, C1QC, PTPRK, MUC3A, ARK2C, FKBP5, FOLR1, IRS4, KIF3A, LMNB1, EHD1, TRIB1, KNDC1, AHCY, ESCO2, GAS2L3, DUSP23, CCR3, H2AZ1, ABCA1, ARSB, NRBP2, CIP2A, BAAT, ESPL1,
H1-2, SELENOH, SCART1, SKA3, CCR10, KIF4A, ENO4, RFC4, STIL, GRIK4, DEK, HMGN5, TRIP13, CDCA2, SNX9, PRDX4, CDCA5, STARD8, PPIH, MLF1, CENPE

Decreased expression (907):
RGS10, SMG1, DAPL1, VPS28, AP1G2, ITGB3, CDK5RAP3, IFNAR2, SLC25A20, COX7A2L, RAC2, MSL1, SESN3, GTF2I, CARD6, FCHO2, ADK, PLD4, NEURL1, MAP2K1, ASPRV1, ABI3, REPS1, CLK4, NRROS,
PHLDB3, IPCEF1, RHOC, CBX7, ITGB7, SSH1, IL10RB, USP38, ARID4B, LRIG1, PSMB9, LAPTM4A, MARF1, NPM2, ELMO3, ARFRP1, NCLN, CELF1, TENT5C, RETREG1, EML4, STX16, MDM2, THAP3, FBXL12,
MYB, PLCB2, M6PR, ORAI2, EXT1, CPM, N4BP2L1, IGF2BP1, IFT80, WDFY1, PTPRE, DESI2, RNF44, NFE2L2, ZNF281, PGLYRP2, PRRC2C, SFI1, NSG2, SHISA5, DCUN1D4, OTUD5, ZNF638, ABTB2, ARHGEF18,
NAMPT, SELENOT, MX1, IRF2BP2, FBXL5, GIMAP4, B2M, CSNK1G3, AP1G1, CNP, CD3D, SND1, METTL23, SMPD2, DDIT3, SKIL, GRAMD1B, DDX24, CAMK2D, FYRD1, TRIM32, INPP1, EVA1B, TRIM56, ZNF221,
FBXO9, PISD, RPL9, TRPT1, ANTXR2, PAFAH1B1, CD2, PITPNM1, LAX1, CD6, CCDC88B, KMT2A, UTRN, NIBAN1, PIK3CD, RASSF2, SRGN, CCNY, LOC728392, NFKBIZ, XDH, AP5Z1, RILPL2, ITFG1, ARFGEF1,
GAS7, ARMCX3, CORO1B, DUS2, ATP8B4, PARP10, GABARAPL2, ANKRD12, FLAD1, ARID4A, APOBEC2, AGTRAP, UNC119B, FAM149B1, GABBR1, SMG7, RANBP10, ZBTB7B, ZNF263, NCOR1, NCOA7, CRTC2, SNTG2, NFKBIE, FYN,
MBNL1, POU2F2, ANP32A, LZTS2, HIPK3, ITK, ADGRE5, NKX3-1, INPP4B, CPT1A, IFNAR1, GPR174, CTSW, PUM1, TBXA2R, ARAP1, SRCAP, CD82, CLK2, ITM2C, CYLD, AFF3, NABP1, TRIM26, MAP7,
SECISBP2L, TLE3, ABLIM1, NFKBIA, SQSTM1, SORL1, BTG1, PPP1R12A, ATF7IP, CHMP5, ARF4, PARG, TAOK1, WIPF2, STAP1, CCNL1, SOCS5, CRLF3, ACTN1, UNC93B1, RGS3, PARP8, PCMTD1, DNAJC7, ZC3H11A,
CD247, PHC2, PSD4, UHRF2, SARAF, CCND2, SLAMF7, QRICH1, LDB1, TRAF3IP3, SLC25A45, PTMS, CELSR1, HECTD1, RNF213, NOD1, ARL5C, HVCN1, ICAM2, MAP3K8, RELB, ALKBH1, SERP1, DOCK11, AFTPH,
POU6F1, DYRK2, UBAC2, CAMSAP2, PHKB, CTSS, MAP4K4, PLEKHB2, DLEU7, DTX3L, RTP4, CHSY1, CD47, CPNE3, WIPF1, MARCHF5, SASH3, RPS7, KCNK5, RSBN1, TAP2, RERE, ARHGEF3, GNG5, IGFLR1,
TOR1AIP1, PARP9, MZB1, GYPC, KHNYN, XAF1, NT5E, GPATCH2L, AIM2, YPEL3, FOXP4, FAAH, FYB1, UBN2, RPS14, JAK1, MAFK, SELENOW, TMEM229B, PAIP1, ANKIB1, PHF13, P2RX7, PEAR1, DOCK8,
SLC7A4, LTK, STARD5, TENT5A, LGALS9, MIB2, USP9X, MIDEAS, ST3GAL6, DLGAP4, SAMD9L, WNT3, NFATC3, VPS13B, DCAF7, HSH2D, CEP68, RPL24, LATS1, UBXN11, NAA20, CD52, PSMB8, IRF7, ITGAL,
PRPF39, KMT2D, RAB37, UBE2H, ZNRF2, KLHL42, CEMIP, PIM2, TRIP12, BCR, ARHGAP45, CYTH1, KAT2B, FAU, RNPEPL1, BIRC2, CD9, EPS8L1, TBC1D17, UGCG, SUPT20H, TBC1D4, PLAGL2, CMPK2, LCK,
RAF1, ZBTB4, DLX1, CCR6, CASP8, ARMC7, UBE3A, BBX, ZNF467, SUOX, TES, ZCCHC18, HGSNAT, SH2D1A, AGFG1, FOXO1, APBB1IP, NISCH, SETBP1, TRIM21, PRKCQ, LY9, ORAI1, PHF21A, ISG20,
TNFRSF25, EHD3, FBXL17, PLA2G4B, DOK2, ESYT2, NFAT5, MEPCE, VPS54, SLAMF6, ZC3H12D, TNIP1, APEH, EIF3H, RPS15, KLHL22, SMAD4, SP100, ITSN2, ST6GALNAC3, OAS3, KSR1, BDKRB1, SMAP2, TCF7,
ARL4D, MBP, SDC3, ARHGDIB, HIPK2, GRN, CNOT6L, TAPT1, SLC2A6, CEPT1, MXD1, DENND2D, LMNTD2, ATG4D, TRAPPC8, EDEM1, PNPLA7, CDC73, PLAC8, INO80D, CHIC2, PRKX, GPR18, SAFB2, IRAK2,
MCL1, TLR7, HLA-DOB, PDE2A, ZCCHC2, CD68, NUDT14, LPIN1, MITD1, TMEM184B, WFIKKN2, CD164, RNF114, NLK, RFLNB, LIMD1, ACP5, BST2, THADA, FAM168A, IRF9, PAK2, MAML2, STAT2, TREML2,
ZFP36L1, RASGRP1, KIT, TNRC6B, STAT4, PCED1B, HIVEP2, TUBA8, GIMAP8, FHL3, ICOS, ABRACL, MOV10, ZDHHC18, THEMIS, GGNBP2, FAM78A, CREB1, PARD3, PPCS, NLRC5, SLC20A1, PADI1, DNAJA4, HECA,
ZFHX2, NF2, TASOR2, ACADVL, RIN3, KLF3, IRF3, CYRIA, TNRC6A, PDE7A, C9orf50, KDM2A, RNF138, TOR1AIP2, KDM5B, PLAAT3, CDC42SE2, RAB5A, PRPF38B, MED28, ARHGAP4, HERC6, YWHAG, HIPK1, RNF19A,
DCP2, TRAF1, HACD3, DPP4, MRTFA, PELI1, RPL18, CIB3, RFX5, FRYL, GRAMD2B, RIPOR2, AHCYL2, PTPRC, JARID2, TUT7, SMPDL3A, LAT, RBM39, TNFSF8, ARHGAP18, MAX, ARAF, CD53, PGLYRP1,
IL16, FXYD1, SCYL2, ARHGAP26, ANKFY1, NFKB2, RAB8A, CD96, SPATA13, DDX5, ETV6, UBE2L6, ARID3B, ZC3HAV1, TBC1D1, CXCR5, ID3, SDF4, NSD3, NSMAF, RASAL3, HELZ, WNK1, FGF13, KPNA4,
SLC9A9, CD84, TCF12, MDP1, MRPL24, KDM2B, DBP, EI24, BCL2, EXOC2, CMTM6, PHYH, CST7, TSPAN13, MTHFR, ARAP2, TUT4, MGAT5, EIF3E, GIT2, GMPPB, TNFSF14, RNF14, PAK6, TP53INP1,
PLEKHF2, TGFB1I1, BCL9L, KDM4C, TET3, PERM1, ATP6V1D, TMEM131L, ISG15, ST3GAL4, SLCO3A1, NOXA1, GPBP1, RPS27A, C11orf68, KLHL8, PPTC7, IL6ST, HSD17B11, ABTB3, DCAF8, ADAR, DCAF5, GTPBP2, AFF1,
SUSD1, USP45, NPC2, CDKN1B, HIF1A, CCR7, VAV2, TBC1D10C, BICDL1, TUSC2, E2F5, PTP4A2, ZFAND6, LRBA, GIGYF2, MCTP2, IKZF2, DENND1C, DYNC1H1, DGLUCY, BMAL1, SNX20, GEMIN4, CD28, C12orf57,
B3GNT5, HSD17B8, SLC38A2, COCH, LTB, KBTBD11, CCS, NEURL3, MICAL1, SLC1A5, PFDN5, ESPN, CASTOR1, CD22, SLC4A7, TBCEL, BICRA, EVL, MORC3, MAGED2, LAPTM5, ATP6AP1, PARP11, CD8B, IDUA,
PPM1M, THTPA, ITPR2, TTC39B, CCDC50, CYBC1, AKAP8L, EPSTI1, HERC3, IFI27L2, DBNDD2, MAPK11, VCPIP1, RHOQ, LPAR6, MYCBP2, ETS1, CLCF1, ITGAX, EIF4B, TRAPPC14, ZNF831, CHD3, ABCC1, NCK1,
SOS1, RPL13A, SUSD6, SLC39A11, ZNF169, GPD2, RBM10, LIMD2, ARHGAP27, SNAP47, SNTB1, RNF2, TOR4A, PEAK1, IL10RA, PRR13, RAB11FIP1, STIM1, NXPE3, NEK7, RRAS, WASHC4, RESF1, PSME1, TOR3A,
ACSS1, SAMHD1, RNF123, LRRC61, LGALS3BP, TNIK, HOPX, ZNFX1, FNBP4, BTG2, CEMIP2, TYK2, AS3MT, GDF11, TASL, SIPA1, ENTREP3, KDM5C, HSPA5, KIF1B, LBH, ETNK1, UBA7, USP48, CYTH4,
CDIPT, TBKBP1, HDHD5, UBR4, AGRN, ARMCX2, MDN1, HELZ2, TBX21, FAM193B, DTX1, SLC25A36, NEDD4, CARD11, DGKA, KLK8, PARP14, RPL19, TBC1D22B, FES, DNAH8, KDM7A, RAB8B, ATP10A, SEC11C,
MDM4, CDC14B, APOBEC1, PRDM2, SEC62, SELL, ZNF18, HPS1, RIGI, TECPR1, GPR183, TGFBR2, PECAM1, IL2RG, PRKCB, VPS37A, DOCK2, SCML4, IER5, TRIM8, RAB31, TXK, AIDA, RASSF5, IRF2BPL,
UBE2D1, USP18, PRKD2, H3C13, BLTP3B, SPOP, ASAP1, CCNG1, ALS2CL, CASD1, TRAF3IP2, KIAA0040, EIF2AK2, ORAI3, RPL26, SGPP1, SERF2, DOP1B, PHF1, PPM1J, DHX58, IFI35, GLMP, ARHGEF1, CIPC,
BCL11B, GOPC, FBXO28, KLRK1, MADD, LCP2, UBR2, NT5C3A, ELOVL6, PDLIM1, RPE, SEPTIN6, NAPA, CEP15, SMCHD1, XYLT2, BRD3, ATXN1, ASCC3, DENND4B, USP32, SLC43A1, IFIH1, KEAP1, NTNG2,
PIK3AP1, IKBKE, CCNL2, STIM2, KDM5A, ASB13, C6orf62, MYO9B, MPPE1, SIDT1, CYBA, F2RL1, TAPBP, NCF4, DDX6, IRF2, SH2B3, STX4, SON, NBR1, MSL2, IFIT2, ANKHD1, TLR1, SMIM14,
SELPLG, DAXX, PBXIP1, BEND4, LY6E, L3MBTL3, ITPR1, PARP12, TRAF3, PER2, SPICE1, RIPK2, PNPT1, VSIR, GFPT1, ACSF2, DSPP, MAP3K14, JADE2, PPP2R2A, HAPSTR1, TNKS2, BAIAP3, RBM5, ITGB2,
SLC5A11, CAPZA2, KLC3, TCF20, ZMYM2, ALKBH5, GRINA, IL27RA, FBXW7, PPP2R5A, ZHX2, CD226, GPR55, MRPS6, TANK, RASA2, C19orf12, PBX2, RBCK1, SLC25A22, CLINT1, TAP1, ZBTB7A, TRAFD1, DNAJC16,
CTSO, PLEKHO1, CD72, CLDND1, JAK2, NUFIP2, TCP11L2, KLHL6, TGIF1, RAB5C, GSDMD, TRIM25, PHLDB1, MYO9A, SDCBP2, MBOAT1, CRTAM, EOMES, FURIN, ARID1A, CSNK1G1, SATB1, EVI2A, CD274, STAT1,
LYSMD2, MAN2A2, ERN1, RSAD2, SHFL, SLC17A9, RPL34

Study: GSE152379
Link: https://rummageo.com/term-search?q=GSE152379
